CPC002 HA1E 24H-oxybenzone-10.0
Homo sapiens, Enrichr library LINCS L1000 Chem Pert

Set type: genes differentially expressed after treatment with a drug or compound
Resource: https://clue.io/

Up-regulated or higher (67):
AAK1 ADAMTS8 ADAR AKR7A3 ATN1 ATP1B1 CDC14B CHAC1 COL4A3 CPD CTNNAL1 CTSL CXCR5 CYP2E1 DNAJB4 DYNLT3 ENPP1 EPS8 ESS2 GRK6 HSPG2 HUNK HUS1 IDUA IGHMBP2
IL6ST ITGB3 KCNN4 KIF22 LIMCH1 LONP2 MAP7 MGRN1 MLEC MTA2 NFKBIB NPAS1 NPBWR2 NR0B1 NR2F6 NRG1 PCNA PGAM1 PMP22 PPP1R14B PRAMEF11 PROM1 PSG3 PTBP2 RBKS
RPAIN SASH3 SEC63 SH2D3A SMARCA5 SMPD1 TANK TBC1D1 TIMM8A TJAP1 TMEM156 TNFRSF9 TRAM2 WASHC3 WNT7A WSB2 YME1L1

Down-regulated or lower (27):
TOP2A, BCLAF1, FN1, ACSBG1, CD4, CD6, HBB, AHSA1, ARMCX6, BABAM2, CNPY2, DEPDC1, CLDN7, PRKACA, CALCOCO1, LOC1720, FOXG1, AKR1C1, CCDC40, DYRK1B, TCF12, ARPC4, CCDC33, COG2, ACKR4,
HAX1, ARHGAP25
